CPC007 PC3 24H-BRD-K05153001-10.0
Homo sapiens, Enrichr library LINCS L1000 Chem Pert

Set type: genes differentially expressed after treatment with a drug or compound
Resource: https://clue.io/

Up-regulated or higher (66):
ABCA5, ABI2, ADCY2, ADH5, ADRA2B, AKT1, APOE, ARHGAP28, ARIH2, ATP2B1, AZGP1P1, BCR, CA14, CBLL1, CDHR1, CDKN2D, CMAS, CPD, ERLIN1, ESR1, FAM149B1, GOSR1, GPX3, GRM5, IDUA,
IGF1R, IGFBP1, IL21R, ISYNA1, JPT2, KCNK5, KDM4A, MAPRE3, NOX4, NPM1, NR3C1, NR4A1, NRL, PAX4, PKLR, PLCE1, PLXDC1, PPP6R1, PTK2B, RENBP, RFX1, RRP8, RSU1, SLC27A3, SLC29A1,
SMC1A, SNCA, TALDO1, TANC2, TBC1D1, TRAPPC3, VWA7, XYLB, ZKSCAN5, ZNF783, ZNF787, ZNF79, ZNHIT2, ZNHIT3, ZNHIT6, ZWILCH

Down-regulated or lower (113):
ABHD11, ABHD14A, ABHD4, ACOT13, ACTB, ADAM5, ADCY1, ADRB2, AGO2, ALAD, AMH, AMPH, ANKRD36BP2, ANXA5, APAF1, ARHGDIB, ARL1, ARMC8, ARRB2, ASB1, ATP5MJ, ATP6V1D, ATP7A, ATP8B4, AURKA,
BCAR3, BTN3A1, C22orf31, C2CD2, CAMLG, CAPRIN1, CAPRIN2, CD47, CD84, CD86, CDC14A, CDH18, CEACAM3, CENPA, CENPC, CES3, CNIH1, CNTLN, COL5A1, CPOX, CR2, CRB1, CRISP3, CRK, CRYBB1,
CTNNA1, CUL1, DAXX, DDX3X, DEGS1, DSG2, DSP, DUSP3, DYNLL1, EED, ELK4, ESRRA, FBN1, FDFT1, FERMT2, FGFR2, FRAT1, FRAT2, FUBP1, GABRG2, GFI1B, GMIP, GNPDA1, GPATCH3, GPLD1,
GRK3, GUCY1A2, H2AP, H2BC5, HRH4, HROB, ITCH, ITGB5, KIFBP, LAGE3, LAMA3, LINC01558, LSR, MAPKAPK2, MIF, MYL9, OXCT1, PAFAH1B3, PHGDH, PLEKHM1, PRKACA, PSME2, RAI14, RECK, RETREG2,
RPL39L, SATB1, SINHCAF, ST6GALNAC2, STAT5B, TFDP1, TGFBR2, TIMM17B, TPD52L2, WASF3, ZC2HC1C, ZDHHC6, ZNF451
